Transcriptional Cenpa-Depleted Prostate Lines GSE127836 1
Homo sapiens, Enrichr library RNAseq Automatic GEO Signatures Human

Study: GSE127836
Set type: genes differentially expressed between conditions of a GEO RNA-seq study

Up-regulated or higher (250):
CIP2A, S1PR3, SHCBP1, CENPH, MCM4, ARHGEF39, KNTC1, SMC4, GEN1, XRCC2, POLE2, SPAG5, MBOAT2, CDC25A, RAD51AP1, POLQ, PRC1, OAS3, CIT, CCNE2, CDK1, CEP55, MYBL1, COLEC12, NDE1,
MKI67, NCAPG, FABP5, NDC80, GINS4, KIF11, NCAPD2, TUBB, RUMY3, PTPRB, MMS22L, NEK2, LIG1, CCNA2, SKA1, POC1B-GALNT4, ERCC6L, WEE1, SASS6, PLA2G3, KIF14, MASTL, MCM8, FZD4, HELLS,
KIFC1, TTK, UBE2T, RAD18, LURAP1L, EDNRA, ATAD5, PIMREG, ST3GAL5, ATP1B2, TRIM59, DHFR, NEMP1, HMMR, ACP3, KCNC4, PCLAF, CKAP2L, ESCO2, TBPL1, ZWILCH, GINS2, BCL2, RTKN2, NCAPH,
CKS2, SPDL1, FANCI, TMEM135, OIP5, CENPF, CHEK1, ESPL1, ST6GALNAC5, PLK4, MMD, KPNA2, SGO1, EXO1, POLR1E, BUB1B, RAB27B, TTF2, RAD51, FOLR2, TRIP13, PEG10, SYTL5, RFC3, FBXO5,
CCDC18, SEMA3E, ARHGAP11A, CCNB1, FEN1, TCF19, PBK, MCM6, WDR76, KIF2C, CENPI, GSTM3, ATAD2, PARPBP, TPX2, RACGAP1, TRIM49C, GINS1, NCAPG2, POC1A, CENPE, CDKN3, MCM10, DNA2, IGFBP5,
BLM, KIF23, SKA3, SMOC1, TSPAN13, BUB1, AC011043.1, AC004381.6, INSIG1, FUS, AURKA, TOP2A, SACK1D, MDC1, CCNB2, BRCA2, CKAP2, RHOF, ANLN, RFC4, TMED3, NUF2, FADS1, DNMBP, CENPN,
ASPM, RUMY2, EZH2, CDC25C, CDCA2, GPSM2, BRIP1, VCAN, CYP4F8, GGH, HJURP, SI, ERI2, KNL1, WDHD1, CENPA, SH3RF1, FOXM1, RRM1, ACBD7, DPY19L3, PTTG1, MINAR1, RUMY4, CHAF1A,
C18orf54, ARHGAP11B, RFC5, MT2A, DEPDC1, ANKRD34C, AURKB, SPC24, BRCA1, RUMY1, DIXDC1, LMO7, DLGAP5, PRLR, SCNN1B, TOPBP1, KIF4A, PLK1, SCNN1G, E2F7, NRGN, GAS2L3, GTSE1, RRM2, NKX3-1,
CDCA3, TRIM49, KIF24, KIF15, MEOX1, MSH6, POLA1, STIL, BIRC5, ACSL3, ZGRF1, CLSPN, SLF1, SGO2, CDC6, NEIL3, C4orf46, CDC25B, DOCK8, CCND1, CLMN, SGMS2, GALNT10, SCD, KIF20A,
CDCA5, RSPO2, E2F8, CENPU, CDCA8, ECT2, TICRR, CDC45, KIF18A, DTL, E2F2, AXIN2, ZWINT, TMT1A, MND1, ORC6, NMU, MAP3K5, EME1, APOLD1, NUSAP1, UBE2C, MCM2, FAM174B, DIAPH3

Down-regulated or lower (250):
TMEM63B, HLA-B, LRRC8C, PAX6, OTUB2, DDIT3, CDH3, GARS1, SH3BP4, HLA-C, SLITRK2, UQCC1, CLSTN3, CD59, ACO2, TLE4, FKBP2, TMEM132A, B4GALT3, UNC45A, MR1, TLE5, SCRN1, KRT10-AS1, FBXO6,
PARP8, EMC10, STC2, APMAP, HEXA, PIANP, PRKCZ, LDOC1, THNSL2, KLC3, CYP1A1, ITGA5, AK1, CHGA, EEIG1, ASS1, APP, CARS1, GPAT3, RIBC1, PJA1, PBXIP1, EGFLAM, PRDX1, VPS16,
TXNRD1, NUDT4, SLC6A9, SARS1, RANBP10, MGAT3, TMEM200B, LSAMP, TGFA, CIDECP1, APOL2, CHAC1, RNF145, NCAN, CTSL, PARD6A, BCHE, CEP41, PANX2, SHMT2, ABHD4, STK40, BEX2, CBLN2, ORAI2,
OLFM2, PCDHB10, PRKG2, TOX, PORCN, LAMB2, SEPHS2, ATOSB, MEIS3, SMIM3, TNFRSF10D, MAGED2, PPP2R5B, ZNF576, SUMF2, HLA-E, TOMM40L, PPM1M, CBR1, LRPAP1, GRN, NRG3, APOE, CYSTM1, BMAL1,
PLPP2, SRXN1, CUEDC1, HOXB13, PABPC5, OAZ2, AP3D1, PLD3, SV2A, CAPN2, OS9, SLC19A2, ASNS, GPD1, MORN4, AARS1, EGFL7, PPIC, FIBIN, GLB1, GPX3, PMAIP1, SACK1F, FCGBP, MXD4,
COX10, MICA, ADM2, DHX58, SERPINH1, PCK2, CCDC85A, CYTH1, KLK11, SCYL3, SPINT2, DNAH10OS, LMAN2, F5, BDH1, TNFRSF10B, AJUBA, MATN2, FURIN, PRSS12, SLC18B1, CRIP1, WARS1, ZNF385A, INHBA,
WIPF3, PLCL1, MKX, SSBP2, MAPKAPK3, SCAMP5, SESN2, LONP1, FUCA1, CTSA, ARHGEF2, MTURN, UBE2E2, SELENON, LRATD1, STAT6, LHFPL2, RND2, DTX3, HADHB, PTGS2, GALNT14, NOMO1, SPOCK2, GAA,
ASMTL, BGN, PCSK1N, ADGRL3, SQSTM1, LARS2, PINK1, TPBG, FUT1, YKT6, NUDT12, BCAS4, BEGAIN, NUPR1, MCRIP1, GRIPAP1, PNMA8A, ADGRE5, PFKM, TMEM44, CALML4, ARRDC3, CGB2, TRIB3, GABARAPL1,
SNCA, OGDHL, ATP6AP1, GRAMD1A, SEZ6L2, PDE9A, EDC3, KCNG1, LRRC4B, LRRC8D, GOLM1, MAGEA4, ADA2, PTPRH, IQGAP2, PRDX5, CPE, AOC1, TRPC6, KSR1, TMEM67, SERPINE2, NQO1, YARS1, CAVIN1,
TCTA, MAPRE3, CHST15, ARSJ, MRAS, DNAJC1, ENTPD6, SCD5, TMEM127, CTSB, PSAP, FSTL3, ZSCAN18, SVIL, BRSK1, NEU1, PTK7, ACP2, CERK, CPS1, ACY1, EFNB3, CD55, HSPB6, CDRT15P14
